Cortisone-206 mg/kg in CMC-Rat-Liver-1d
Rattus norvegicus, Enrichr library DrugMatrix

Set type: genes differentially expressed in rat or human cells and tissues after a compound
Resource: https://ntp.niehs.nih.gov/drugmatrix/

Up-regulated or higher (274):
Ldha, Akap8l, Maob, Pdia4, Smim14, Kynu, Pdia3, Orm1, Arl1, Rpl10, Acaa2, Carhsp1, Unc5a, Gamt, Nit2, Gstt3, Ppif, Ppa1, Ivd, Tgoln2, F5, Ftcd, Rpl6, Abca8a, Sqor,
Vtn, Prdx1, Tmt1a, Sts, Slc38a3, Aox1, Gk, Fbxw5, Slc27a2, LOC120101643, Serp1, Proc, Agt, Adam15, Abcb11, Coa5, Isyna1, Cyp3a9, Gckr, Pttg1ip, P4hb, Tpcn1, Bsg, Inmt, Chpt1,
Acp3, Lcat, Trappc6a, Tsc22d1, Cbr4, Insig2, Csnk1d, Hibadh, Rb1, Acsl1, Nudt16, Srsf5, Kat2b, C5l1, Ahcy, Rarres2, Acox1, Cfi, Rpsa, Gls2, Rps10, Apoe, Decr1, C13h1orf115, Cd14,
Xylb, Furin, Cyp2a2, Atp5mc2, Cox7b, Clu, Hhex, C3, Icam1, Wbp2, Auh, Atosa, Zfp36l1, Selenbp1, Psmc1, Vkorc1, Amacr, Znrf1, Rida, Itih3, Gsta2, Gcgr, Vegfa, Abcc2, Rhoa,
Hp, Sdf2l1, Abat, Atp5pb, Kank1, Ang, Psmd2, Cyp2e1, Hmga2, Sdc2, Pon1, Nubp1, Ldhal1, Slc22a1, SULT1C1, Kdelr1, Fbxo9, Usp33, Emc3, Cyp2c6, Rps17, Cyp4f6, C1s, Helz2, Acaa1b,
Cd302, Azgp1, Slc22a18, Fmo3, Lamtor2, Pxmp2, Gnmt, Sigmar1, Uqcrc2, Kdelr2, Ethe1, Creld2, Anpep, Adhfe1, Rdh16, Erp29, Tmbim6, Serping1, Atp5mc1, Acads, Rpl39, Serpina3n, Psmb4, Clybl, Tmed9,
Pabir1, Fabp1, Bkgd, Plg, Bach1, Eln, Aadat, Dpyd, Nnt, C4bpa, Ypel3, Hao2, UGT1A6, Cyp2c11, Aldh6a1, Atp5f1c, Acadl, Arf5, Kmt2b, Pyroxd2, Sft2d2, Cth, Cyp2j3, Hadh, Fam120a,
Fkbp11, Nipsnap1, Net1, Otc, Serpina3m, Cyp3a23-3a1, Sds, Isoc2b, Rnf130, Chdh, Fgb, Stac3, Tmem176a, Cpped1, RGD1309362, Sod1, Mgst1, Cox5a, Dcxr, Ugdh, Prkd3, Gdi2, Ehhadh, Nlgn2, Nek7,
Dmgdh, Eci3, Slc22a7, Cdh1, Hadhb, Cpeb4, Kmo, Irak1, Cidea, Enpp2, A2m, Khk, Ppp1cc, Asgr1, Cmbl, Upb1, Fam111a, Prodh1, Manf, Smad5, Adi1, Selenop, Plpp3, Tmem150a, Ca5a,
Nr3c1, Dhtkd1, Ndufa3, Gjb1, Sult1a1, Cyp3a18, Wfdc2, Dnajc3, Cp, Mst1, Ttn, Hsd3b7, Perp, Pgrmc1, Asgr2, Lypla1, Ctsc, Suclg1, Gchfr, Fth1, Cyp1a2, Hsd17b10, Pgk1, Wbp1l, Hspa5,
Ibsp, RGD1565889, Copb2, Swi5, Nme2, Ugt2b15, Reep6, Mcee, Kcna2, Stt3b, Lamp1, Tfrc, Enpp3, Rcl1, Slc46a1, Echs1, Tmem205, Cyb5a, RGD1564906, Lamp2, Fbp1, Hsd17b6, Abcc6, Cdo1

Down-regulated or lower (326):
Pfdn1, Atp5mc3, Baat, Alb, Pmpca, Atp5f1a, Snx5, Dpys, Akr1d1, Pecr, Dnase1l3, Alg5, Tprg1l, Cox14, C17h6orf62-ps1, Herpud1, Cfap20, Gars1, S100a16, Stmn1, Sub1, Nqo1, Pbld1, Urod, Tst,
Hspe1, Mat1a, Tmem256, Rpl10a, C1qa, Anp32e, Mtarc2, Cideb, Naxd, Rps8, Cxcl9, Etf1, Cpb2, Ca3, Mrpl30, Uxt, Copz1, Dnpep, Prdx4, Rdh11, Tagln2, Psme1, Ostf1, Sult1e1, Akr7a3,
Gc, RGD1565157, Larp4b, Cdc42, Gmfg, Cdv3l1, Ppp1r3c, Micos10, Ssna1, Mrps24, Ces1c, Tmed10, Dusp7, Stard10, Alas2, C1qbp, C5h1orf210, Urah, Tubb4b, Rps20, Scp2, Cdh17, Cela1, G0s2, Erlin1,
Sumo3, Retsat, Adtrp, C1qc, Phb2, Pemt, Pnp, Haao, Fcf1, Cavin2, Ubl4a, Csad, Serpina10, Cycs, Fgf9, Comt, Pkig, Ddc, Plbd1, Aldh3a2, Rfc1, Slc6a13, Rps19, Gstm1, Gsta3, Nrep,
Atp6ap2, Gck, Sypl1, Prelid1, Havcr1, CES5, Gclc, Fam98a, Pxmp4, Avpr1a, Hrg, Ctsf, Idi1, Msmo1, Rsl1d1, Mfsd2a, Cavin3, Mrpl28, Snx3, C4bpb, Cisd1, Ssx2ip, Prdx2, Mrfap1, Arl6ip5,
Usp5, Tram1, Rack1, Btf3, C9, Ndufb11, Mrps5, Acly, Rps3a, Hsd17b2, Bri3, Rpl32, Isca2, Psmb10, Nsdhl, Acadvl, Ccl6, Serpind1, Serpina3c, Tmed7, Tyrobp, Grhpr, Cdk1, Rpl12, Apoc1,
Apoa5, Atp5po, Prodh2, Gucy1b2, C18h18orf32, Cops6, Rnpep, Thada, Dio1, Smpd1, Vps25, Snrnp25, Rps6, Fetub, Hacd2, Churc1, Itpa, Psmb7, Dusp11, Mgmt, Txnip, Kctd6, Uqcrh, Uba2, Tsku,
St3gal6, Lamtor1, Samm50, Pah, Msrb1, Plbd2, Lrp11, Vdac3, Nudt7, Use1, Clec4f, Cd74, Dapk1, Popdc2, Naxe, RGD1563521, Polr2f, Bckdhb, RT1-Da, Acadm, Tbca, Fads1, Polg2, Adamts1, LOC100910973,
Tacr1, Lage3, Mgat3, Acta2, Tfam, Ebp, Cebpa, Cope, Gabarap, Pitpnb, Dram2, Emc10, Inhbe, Ybx3, Ndufa5, Cyp7a1, Mrps25, Aadac, Rbis, Rnaset2, Fads2, Mrps12, Acss2, Rps15, Rpl23,
Slc40a1, Bzw1, Banf1, Lrp1, Clpx, Tm4sf4, Slc2a2, Snw1, Apoa2, Cept1, Spcs3, Yipf5, Apcs, Zfand6, Usp3, Klf9, G6pc1, Dnajc15, Srd5a1, Sult2a1, Rbbp7, Map2k5, Timm8a1, Txn1, Nptxr,
Spp2, Ncln, Cdc50a, Cyp51, Gspt1, Vdac2, Eif5, Pon2, Eif4a1, Timm13, Sc5d, Faap24, RGD1561181, Glod5, Gclm, Gbe1, Macrod1, Ntmt1, Cib1, Ephx1, Esd, Mtarc1, Mrps7, Depp1, Eif2s2,
Serpina11, Glul, Psma5, Cops4, Nomo1, Cpt1a, Sec11a, Tob2, Mtch2, Itih4, Nedd8, Nsun2, Cpn1, Sf3b2, Fbxo7, Mogs, Hspa8, Tcp1, Npc2, Ei24, Acsl4, Tpt1, Pmvk, Hnrnpm, Mbl1,
Rnase4, Hnrnpk, Crot, Eif2s1, Slc25a25, Sars1, Akr1c14, Fcna, Pck1, Sparc, Fabp7, Rps11, Cops9, Rnf10, Cyp2c22, Phpt1, LOC690768, Emc2, Apoa1, Babam2, Macroh2a1, Plac8, Cldn3, Eef1b2, Nap1l4
